# AC-74-BQ48_1uM

Organism: Homo sapiens
Source: Harmonizome dataset NIBR DRUG-seq U2OS MoA Box Gene Expression Profiles
Set type: drug perturbation
Association: gene-drug perturbation associations by differential expression of gene following drug perturbation
Measurement: gene expression by RNA-seq

Dose=1uM, 4-[5-[4-(N'-benzoylcarbamimidoyl)phenoxy]pentoxy]-3-methoxy-N,N-di(propan-2-yl)benzamide, Non-Steroidal Antiinflammatory Drugs;Leukotriene BLT (LTB4) Antagonists;Leukotriene Antagonists targeting LTB4R (Novartis, 67780433)

Increased expression (11):
- GAPDH (glyceraldehyde-3-phosphate dehydrogenase)
- MLF2 (myeloid leukemia factor 2)
- RPS18 (ribosomal protein S18)
- FAU (FAU ubiquitin like and ribosomal protein S30 fusion)
- RPL28 (ribosomal protein L28)
- NDUFA3 (NADH:ubiquinone oxidoreductase subunit A3)
- MZT2B (mitotic spindle organizing protein 2B)
- RPL37 (ribosomal protein L37)
- TBCB (tubulin folding cofactor B)
- PRDX5 (peroxiredoxin 5)
- COX5B (cytochrome c oxidase subunit 5B)

Decreased expression (1):
DENND5A

Link: https://pubchem.ncbi.nlm.nih.gov/compound/67780433
